Set: piperlongumine
Species: Homo sapiens
Database: Harmonizome dataset LINCS L1000 CMAP Chemical Perturbation Consensus Signatures
Set type: small molecule perturbation
Association: gene-small molecule associations by differential expression of gene following small molecule perturbation
Measurement: gene expression by L1000 assay

Increased expression (4):
- HMOX1 (heme oxygenase 1)
- HSPA1A (heat shock protein family A (Hsp70) member 1A)
- HSPA8 (heat shock protein family A (Hsp70) member 8)
- DNAJB1 (DnaJ heat shock protein family (Hsp40) member B1)
